Gene list: CPC009 HEPG2 6H-BRD-K36354764-10.0
Species: Homo sapiens
Database: Enrichr library LINCS L1000 Chem Pert
Set type: genes differentially expressed after treatment with a drug or compound
Resource: https://clue.io/

Up-regulated or higher (82):
AASS, ABCA1, ADAM20, ADH5, ALDOB, ALG12, AMZ2, ANKRD12, ARL6IP1, BCLAF1, BNC2, BTN3A3, BTNL2, CAPZA2, CCKAR, CCNF, CCR3, CD81, CDC45, CDC5L, CDHR1, CEP76, CLN3, CPD, CRBN,
CSHL1, CTTN, DDX3X, DICER1, DNAI2, DVL1, EHD3, EP300, EPHA3, ERAP1, ERGIC3, ERLIN1, FBXO24, FPGS, FUT9, GABRP, GBE1, GRTP1, H3C8, HEBP1, HES1, HLF, HLTF, HSP90B1, IGLV6-57,
INHBE, ITCH, KCND3, KIF5C, MBNL1, MBNL2, MELK, MROH9, NCKAP1, OGT, PGGT1B, PHGDH, PLCE1, PPAN, PPP1R7, PTK2B, RBFOX1, REX1BD, RNPS1, SH3BP5, SLC5A6, SNX3, SYNGR3, TBC1D31, TBP,
TIMELESS, USP14, UTP14A, UTP25, WASHC3, ZNF839, ZNRF4

Down-regulated or lower (51):
- FAM234B (family with sequence similarity 234 member B)
- HTT (huntingtin)
- AFF1 (ALF transcription elongation factor 1)
- INPP1 (inositol polyphosphate-1-phosphatase)
- RAI14 (retinoic acid induced 14)
- ATG3 (autophagy related 3)
- CACNB1 (calcium voltage-gated channel auxiliary subunit beta 1)
- CYP1A2 (cytochrome P450 family 1 subfamily A member 2)
- BMP7 (bone morphogenetic protein 7)
- ERN1 (endoplasmic reticulum to nucleus signaling 1)
- DBP (D-box binding PAR bZIP transcription factor)
- GSTZ1 (glutathione S-transferase zeta 1)
- PCM1 (pericentriolar material 1)
- CMPK1 (cytidine/uridine monophosphate kinase 1)
- SATB1 (SATB homeobox 1)
- SYT5 (synaptotagmin 5)
- NPBWR2 (neuropeptides B and W receptor 2)
- CTTN (cortactin)
- OTUB1 (OTU deubiquitinase, ubiquitin aldehyde binding 1)
- BABAM2 (BRISC and BRCA1 A complex member 2)
- BMP15 (bone morphogenetic protein 15)
- GAP43 (growth associated protein 43)
- DPT (dermatopontin)
- NRF1 (nuclear respiratory factor 1)
- DHRS2 (dehydrogenase/reductase 2)
- ANKRD34C (ankyrin repeat domain 34C)
- BCAR3 (BCAR3 adaptor protein, NSP family member)
- PRB1 (proline rich protein BstNI subfamily 1)
- CSNK1A1 (casein kinase 1 alpha 1)
- IL17RC (interleukin 17 receptor C)
- NRSN2 (neurensin 2)
- DR1 (down-regulator of transcription 1)
- PLXND1 (plexin D1)
- DSCR4 (Down syndrome critical region 4)
- BMP3 (bone morphogenetic protein 3)
- SOX11 (SRY-box transcription factor 11)
- DPF2 (double PHD fingers 2)
- DLEC1 (DLEC1 cilia and flagella associated protein)
- CA6 (carbonic anhydrase 6)
- H2BC8 (H2B clustered histone 8)
- ITGA6 (integrin subunit alpha 6)
- APOBEC3A (apolipoprotein B mRNA editing enzyme catalytic subunit 3A)
- CPNE3 (copine 3)
- BPHL (biphenyl hydrolase like)
- NCK2 (NCK adaptor protein 2)
- PTPRC (protein tyrosine phosphatase receptor type C)
- DIMT1 (DIM1 rRNA methyltransferase and ribosome maturation factor)
- WSB2 (WD repeat and SOCS box containing 2)
- MTCL1 (microtubule crosslinking factor 1)
- NRTN (neurturin)
- GOLGA1 (golgin A1)
